BRD-K53387776
Homo sapiens, Harmonizome dataset LINCS L1000 CMAP Chemical Perturbation Consensus Signatures

Set type: small molecule perturbation
Association: gene-small molecule associations by differential expression of gene following small molecule perturbation
Measurement: gene expression by L1000 assay

Increased expression (267):
SEC61A2, PJA1, ANO10, PAAF1, ASMT, COX6A1, QDPR, CCDC92, VPS33A, DCAF17, ACOX3, MYL9, POP5, ZNF552, WFS1, PTGES3, NPC2, ARHGAP1, CD74, MAP2K5, PRKAA2, MAPRE1, RAP1GDS1, MYH6, MYL7,
PTMA, ZFX, SERPINB1, SAE1, CPLX2, TMLHE, ARMCX4, LOC100130331, MSRB2, SMARCAL1, ARL2, CCL11, SLC25A23, ALPK3, TBX2, GLRX5, PLBD1, HLA-DRA, MAN2B2, CLCN1, TBXA2R, GPR32, CNGA3, BABAM2, MRPS18C,
WASF1, PITX2, CSRP2, LTA4H, CARS2, NACA2, RRAS, FAIM2, DBP, CNPPD1, CD160, FBXO40, PSMC3IP, PHF11, GLT8D1, R3HDM1, AMOT, MPV17, C9orf40, ZNF639, RPP30, GOLPH3L, PIP4K2A, NR2C2, MYF6,
MRPL44, LY6D, P2RY14, SH3BGR, UBE2NL, PPP3CC, PUS7L, HMGN2, POLA1, ZBTB10, LETM1, CDKN2B, MORF4L2, CRNN, EGOT, SNRPD2, APBB2, CRCT1, CDKAL1, CNGB3, RABEPK, STAC, GPR65, ZNF175, IFI30,
MARCHF2, COMMD9, KCNK3, FCER1G, FIG4, LMAN2L, UROS, DENND2B, TRAPPC2L, DGKE, KLF8, PDZK1IP1, CENPO, CASQ2, ZNF304, MYOT, SETD3, S100A14, PNPLA4, SP140L, WDR41, CCN3, ZSCAN5A, SPINK1, SPATA7,
CSTF2, NXPE3, RNGTT, NEK4, KLF12, ORC3, SULT2B1, GPD1L, MRPL36, SOX15, SCTR, RPL23AP7, ACE2, RBM6, BDKRB1, UGT2A3, CDKL1, FBRS, VWA5A, FOS, BMP2K, SMC6, TMEM38B, EIF2B1, FGF17,
GEMIN8, GPRASP1, OR7C1, RNASEH2A, CD86, SLITRK5, COMMD3, KLHL26, FGF1, PPP3CA, WFDC1, MAP7D3, SRP14, ARHGAP15, UNC119B, CLPS, ARMCX1, KL, KLK12, NOP10, MBNL3, PAIP2B, MAL, JCHAIN, DBR1,
HLA-DRB1, SBNO1, NHEJ1, TMED2, SSR4, MTCH1, ZNF468, SLC8B1, SLC5A12, ARMCX6, LCN2, QTMAN, EBF2, INTS12, SLC13A1, PSPH, UAP1L1, LILRA2, SLC13A2, BBLN, SLC22A11, AOC4P, CD53, SNHG20, AP3S1,
H2AJ, CHRNB1, CDH6, PSMB9, UBAP2, TRMT1L, LMOD1, TBCE, S100A7, KIAA0586, LYZ, TAX1BP3, AKR1B1, TESMIN, NPY, ERO1B, KIF18A, PUDP, M6PR, PRDX2, NT5DC2, OAZ1, TSR2, ISCU, TTC27,
APLP1, TBX10, MTERF1, RAB33B, DLX2, GDI2, WDR48, SLC48A1, VAMP3, MRPL40, CACNA1D, GNRHR, CERS6, GNG7, ALDH7A1, CFAP70, EFEMP1, ZNF571, ENTPD2, ATP5PD, ZNF37BP, OGFRL1, CRKL, TEX11, UBE2L6,
AKIP1, DET1, PRDM16, COX11, SNX24, CDC16, DRC8, MTMR14, OPTN, TBC1D19, KRT16, ENOX2, SIM1, KLK13, KRT37, PFKFB2, UBA52

Decreased expression (278):
PEPD, GSTZ1, LPAR2, TRAF4, ZNF3, GCKR, ETV5, LGALS14, RUNX3, MAPK8IP3, RAD54L2, ESF1, DUSP4, ZNF768, CLASRP, RGS17, CHRM4, PCDH9, LMNA, NCOA3, SLC6A20, TNK2, LGI2, ZNF701, POLR2J4,
LRP12, BRD4, DLST, ZNF721, AVL9, CCT6A, TM4SF4, KAT6A, DPY19L1, SLC1A6, ZNF12, ELAC2, POLR1B, RHOT2, PTGS2, DIP2A, SRRM2, EGR2, HGFAC, ETV1, RIMS1, FBXW12, GMIP, HAUS2, ZNF654,
CCDC177, TNFRSF8, CACNG5, KIRREL1, SH2B1, KIFC1, ARID1A, INPPL1, FOXI1, LY6E, ZNF611, ABCC2, LSM5, MMP14, NCR3, FKBP10, TRAPPC14, DAPP1, MATN1, CNMD, CAPN15, BAZ1A, CCDC47, PTK2B, NRN1,
RALGDS, BAIAP2L2, STAT5A, TFR2, CHPF2, CABIN1, CLCN7, UBQLN4, DEPDC5, EML2, DUS2, SLC35E1, YTHDF2, CHD2, GGCT, PPIF, REV3L, CD8B, NBPF10, E4F1, EPHB4, PAX7, CHD4, ZNF778, GTF3C5,
C1QL1, SLC22A1, IFNA21, KRT81, NTS, THRB, COL11A2, ST3GAL6, OR3A3, PRR11, RGS6, CUL9, TAOK1, IFNW1, SLC67A1, ANKMY1, GAS8-AS1, EGR3, XRCC2, PODNL1, CAV2, USP29, FBXW7, OR1E1, HYAL1,
MMP19, ZNF814, MFSD11, CETN3, ADCY1, MICAL3, CLUHP3, GDF10, NTNG1, CLK2, CYP2D7, DRD5, ITGA10, CYP2U1, NFIC, JAK3, MRM2, AGGF1, COL9A1, KDM7A, TGIF2, ISG20L2, OR10J1, LRRC41, ALPK1,
PIGL, CYP4F2, ST3GAL2, TSPAN5, LCAT, AANAT, ACTL8, OR1G1, OGDH, REC8, MST1, PDLIM2, CLDN14, FGF4, EFNA5, CLSPN, NPM3, ILKAP, SNRPD1, SLC20A1, GNG13, IGFBP1, CCR6, RNF216, ARIH2,
APOH, TNFRSF10B, CYP4F3, BMP10, ZNF160, AZF1, B4GALT6, PCDHA3, CCDC102B, KMT2B, DENND6B, MYDGF, TRIM10, CDH17, INTS15, ADAMTSL4, ZNF281, HAS2, RAD23A, TNFSF8, HERC2P3, TMEM143, BCHE, SLC9A8, HOXD11,
IL9R, DCAF15, EIF3B, B4GALT2, FAM153A, MORC2, AKR1C1, SYT13, GABPB1, SNRNP70, ELOVL6, CBX3, OR7A17, C1orf216, DUSP21, FOXA2, NEAT1, HNRNPA0, CALB1, ARHGEF11, F12, N4BP2L1, SLC25A6, CHD8, EMILIN1,
TMEM120B, FGF18, SUPT5H, LRRFIP1, GFM1, DHX38, MCL1, PTPN14, TMEM87A, PRRC2A, PSMD5, E2F3, CCND3, ENG, PVT1, EDC4, ATP8B1, IGSF9B, PELI1, EP300, PRKCE, CCZ1B, KPNA1, TEC, MOGS,
CHST1, PRSS21, PDE9A, NECTIN2, DSTYK, ARHGEF38, EFS, CIDEC, KCNK5, TFPI2, MTCL2, CDON, ANXA4, WASL, HOMER3, EIF6, THBS3, SLCO1B3, POU5F1P3, AKR1C2, CORO2A, BTBD18, HNRNPA3, PRPF19, KCNJ10,
ANK3, DLK2, MROH7
